Organism: Homo sapiens
Source: Enrichr library RummaGEO DrugPerturbations 2025
Set type: genes differentially expressed after treatment with a drug or compound
Resource: https://rummageo.com/

Up-regulated or higher (1355):
AAR2, ABCB6, ABCB7, ABCC1, ABCC2, ABCC5, ABHD4, ABI1, ABLIM1, ABTB2, ACBD3, ACBD5, ACIN1, ACSL3, ACTG1, ADAM17, ADAR, ADIPOR1, ADIPOR2, ADM, ADPGK, ADRM1, AFF1, AGPAT5, AGXT,
AHCYL1, AHNAK, AHSA1, AIFM2, AK2, AKAP7, AKR1C1, AKR1C2, ALDH18A1, ALDOC, ALKBH5, ALS2, AMFR, AMMECR1L, AMOTL2, AMPD2, ANG, ANKLE2, ANKRD1, ANKRD10, ANKRD37, ANKZF1, ANP32B, ANP32E, ANXA1,
ANXA2, ANXA7, AP2B1, AP3S2, APOC3, APOL1, APOL2, AQP10, AREG, ARF1, ARFGAP1, ARFGAP3, ARFGEF3, ARFIP2, ARHGAP17, ARHGAP19, ARHGAP32, ARHGAP45, ARHGEF28, ARHGEF5, ARHGEF7, ARID3B, ARIH1, ARLN, ARPC2,
ARRDC3, ASCC1, ASPH, ASXL1, ATF3, ATG4A, ATL1, ATP1A4, ATP6V1E1, ATP6V1G1, ATP8B2, ATXN2, ATXN7, AZIN2, B4GALNT1, B4GALT1, B4GALT4, B4GALT5, BAG3, BAG5, BAIAP2L1, BAZ2A, BCAP31, BCL10, BCL11B,
BCL2L1, BCL2L13, BCL6, BET1L, BFAR, BHLHE40, BLCAP, BLMH, BMP2, BNIP1, BNIP3, BNIP3L, BNIP5, BOD1, BPNT2, BRD2, BRD4, BRF2, BRIP1, BSDC1, BTG1, BTN2A1, BTN3A1, BTN3A3, BUD23,
BUD31, C1D, C1orf50, C1S, C6orf132, C8orf58, CA9, CABIN1, CALCOCO2, CALU, CAMK2G, CAMLG, CAMSAP1, CANX, CAP1, CASC3, CASP4, CASTOR2, CBFA2T2, CCDC183, CCDC47, CCDC93, CCL20, CCL26, CCL28,
CCNB1IP1, CCND1, CCNG2, CCNK, CCNL1, CCNT1, CCNT2, CCSAP, CD55, CD59, CDA, CDC26, CDC40, CDC6, CDCA2, CDCA5, CDCP1, CDH17, CDK7, CDK8, CDKL5, CDPF1, CDR2, CDT1, CEACAM1,
CEMIP2, CENATAC, CEP152, CEP170B, CEP250, CERS6, CFLAR, CHD6, CHD8, CHMP4B, CHMP5, CHORDC1, CHPF2, CIART, CIRSR, CITED2, CKB, CKS1B, CLDN4, CLDND1, CLIC1, CLIC5, CLK3, CLN8, CLNS1A,
CLPB, CLU, CNBP, CNN2, CNN3, CNOT11, COA8, COPA, CORIN, CORO1C, COX7A2L, CP, CPAP, CPNE8, CPSF7, CREB3L2, CREG2, CREM, CRISPLD2, CRK, CRKL, CRY2, CRYBG2, CSDE1, CSNK2A2,
CSNK2B, CSRNP1, CSRP2, CTDP1, CTNNA1, CTNNB1, CTSD, CTTNBP2NL, CWC15, CWC22, CWC25, CYP2S1, CYTH1, DBNDD2, DCTN4, DCUN1D3, DDIT4, DDX24, DDX27, DDX41, DDX42, DDX47, DDX50, DDX55, DEDD2,
DENND5A, DIAPH1, DLGAP3, DLST, DNAJA2, DNAJB1, DNAJB2, DNAJB6, DNAJB9, DNAJC1, DNAJC2, DNAJC5, DNAJC7, DNTTIP2, DOLPP1, DPCD, DSC3, DSCAM, DSG2, DSPP, DUSP12, DUSP13A, DUSP14, DUSP3, DUSP5,
DUSP6, DYNC1H1, DYNC1I2, DYSF, E2F6, EAF1, ECD, ECPAS, EDC3, EDN1, EEF1A1, EEF1A2, EEF1B2, EEF1G, EFL1, EFNA1, EFNA3, EGFL8, EGLN1, EGLN3, EGR1, EIF1, EIF1AD, EIF2A, EIF2AK1,
EIF2S2, EIF2S3, EIF3A, EIF3B, EIF3D, EIF3F, EIF3L, EIF4A1, EIF4A2, EIF4B, EIF4H, ELF3, ELOA, ELOC, ELOF1, EMC3, EMP1, ENO1, ENO2, EPAS1, EPB41, EPCAM, EPHA2, ERAP2, ERN1,
ERO1A, ERRFI1, ESYT2, ETS2, ETV3, EWSR1, EYA3, EZR, F11R, F2RL1, FAF2, FAM107B, FAM114A1, FAM13A, FAM162A, FAM168B, FAM177A1, FAM219A, FAM234B, FAM241B, FAM32A, FASTKD5, FBL, FBXL16, FBXO31,
FBXO34, FBXO42, FBXO7, FGD6, FGF11, FHIP1A, FHL2, FKBP14, FKBP15, FLNA, FLNB, FNDC3B, FOS, FOSL1, FOXJ2, FOXJ3, FOXK2, FOXP1, FRK, FSCN1, FSTL3, FTH1, FTL, FUBP1, FUCA2,
FXR1, FXYD3, FXYD5, FZR1, G3BP1, GAB2, GABARAPL1, GABRA2, GABRP, GADD45A, GADD45B, GADD45G, GALNT3, GAN, GAPDH, GARRE1, GATAD2B, GBE1, GBP2, GCLC, GCLM, GCNT2, GCNT3, GDF15, GDI2,
GFPT1, GGA2, GLG1, GLRX, GLRX3, GM2A, GNAI3, GNB1, GNL2, GNPDA1, GOLGA2, GOLGA3, GOLGA8A, GOLPH3L, GOSR1, GPAT3, GPATCH2L, GPCPD1, GPR157, GPRC5A, GPX2, GPX3, GRB2, GRPEL1, GSE1,
GSR, GTF2B, GTPBP1, GTPBP4, GUK1, H1-0, H2BC21, HAPSTR1, HARS1, HAX1, HBEGF, HBP1, HCAR1, HCFC1, HDAC3, HDHD5, HDLBP, HEBP1, HELZ, HERC3, HILPDA, HINFP, HINT1, HJURP, HKDC1,
HLA-B, HLA-E, HMGA1, HMOX1, HNRNPA1, HNRNPC, HNRNPDL, HNRNPL, HOOK2, HOXA13, HSP90AA1, HSP90AB1, HSP90B1, HSPA13, HSPA1A, HSPA1B, HSPA5, HSPA6, HSPA8, HSPA9, HSPB8, HSPD1, HTATIP2, HUWE1, ICOSLG,
ID1, ID2, IDS, IER5, IFIT2, IFNGR1, IFNGR2, IFRD1, IFT20, IGBP1, IGFBP6, IGHMBP2, IGSF3, IL18BP, IL1R2, IL2RG, IL32, IL6R, ILRUN, ING1, INPP5A, INSIG1, INSIG2, INSR, IQGAP1,
IRF2BP2, IRF6, IRGQ, IST1, ITGA2, ITGA5, ITGA6, JAG1, JMJD6, JPT1, JPT2, JUN, JUP, KANSL1, KAT7, KCMF1, KCNK6, KCTD10, KCTD11, KCTD9, KDELR1, KDM2A, KDM3A, KDM4B, KDM4C,
KDM5B, KDM6A, KDM7A, KEAP1, KHDC4, KHDRBS1, KIAA0319, KIAA1143, KIAA1671, KIF13B, KIF16B, KIF1A, KIF1B, KIF22, KLC1, KLF13, KLF4, KLF5, KLF6, KLHDC10, KLHL21, KMT2C, KMT5B, KPNB1, KRABD4,
KRT18, KRT19, LAMB3, LAMC1, LAMC2, LARP4B, LASP1, LCMT1, LDAF1, LDHA, LDLR, LEMD3, LGALS14, LGALS3, LGALS8, LGI4, LGMN, LIMCH1, LIN54, LIPG, LIPH, LMAN1, LMO7, LMTK2, LNPK,
LNX2, LOC112694756, LONP1, LOX, LPAR1, LPCAT1, LPIN1, LPIN2, LRCH1, LRP8, LRRC1, LRRC42, LRRC59, LRRFIP2, LSG1, LSM11, LSM12, LTA4H, LTAP1, LUZP1, M6PR, MACC1, MACF1, MACO1, MAFF,
MAFG, MALT1, MANBA, MAP1LC3B, MAP2K1, MAP3K8, MAP3K9, MAP4, MAP7, MAPK7, MAPRE3, MARK3, MAX, MBD4, MCL1, MCM5, MDM2, MDM4, MED10, MED13L, MED15, MED17, MED31, MED8, MEF2D,
METAP1, METAP2, METTL16, MGST3, MICA, MICAL2, MICB, MIDEAS, MIDN, MIMS1, MKRN1, MLLT11, MOB2, MORF4L2, MPHOSPH10, MPP3, MPRIP, MPZL2, MPZL3, MRNIP, MRPL10, MRPL45, MRPS26, MSANTD3, MT1E,
MT1F, MT1G, MT1H, MT1X, MT2A, MTCH1, MUC13, MUC3B, MXD1, MXI1, MYADM, MYC, MYCBP2, MYL12A, MYL12B, MYOF, MYT1, NAA25, NAB1, NAB2, NACA, NAMPT, NAP1L4, NAT8, NAXD,
NBPF19, NCBP2, NCKIPSD, NCOA4, NDRG1, NDRG4, NDUFAB1, NELFCD, NEURL3, NFE2L1, NFE2L2, NFIL3, NFKB2, NFKBIA, NFKBIZ, NFRKB, NFX1, NGDN, NKAPD1, NMD3, NMT1, NNAT, NOCT, NONO, NPC1,
NPEPPS, NPLOC4, NPM1, NPNT, NPPB, NQO1, NR1D1, NR4A1, NRBF2, NRBP1, NRIP3, NRN1, NSFL1C, NT5C2, NUDCD3, NXPE3, OAS1, OCLN, OGA, OLA1, OPTN, ORC6, OSBP, OSBPL2, OSER1,
OSGIN1, OVOL1, OXSR1, P4HA1, P4HA2, P4HB, PABPC1, PAFAH1B1, PAG1, PAICS, PANK2, PANX2, PARP2, PATJ, PATL1, PCBP1, PCBP2, PCDHB16, PCK1, PCYT1A, PDE8A, PDGFA, PDK3, PDLIM2, PDPK1,
PEA15, PEAK3, PEDS1, PELO, PER1, PEX11A, PFDN5, PFKFB3, PFKFB4, PFKP, PFN2, PGAM4, PGK1, PGM1, PHF1, PHF20, PHF5A, PHGDH, PHLDA2, PHTF1, PI4K2A, PIGH, PIK3IP1, PIM2, PIM3,
PIP4P1, PIP5K1A, PIR, PISD, PITHD1, PITPNM2, PITRM1, PKM, PKN2, PLAA, PLAC8, PLB1, PLBD2, PLEK2, PLEKHA2, PLEKHA8, PLEKHB2, PLEKHH1, PLEKHM1, PLEKHM3, PLIN2, PLK2, PLOD2, PLP2, PLSCR1,
PMM2, PNKD, PNMA2, PNN, PNRC1, POFUT2, POLR1D, POLR2C, POLR3D, POTEF, PPARG, PPFIA4, PPFIBP1, PPIH, PPME1, PPP1R11, PPP1R12B, PPP1R15A, PPP1R15B, PPP1R16A, PPP1R3B, PPP2R2A, PPT2, PPY, PRDX1,
PRDX4, PRDX5, PRELID2, PRKAB2, PRNP, PRPF3, PRPF38A, PRPF38B, PRR15, PRR15L, PRR5, PRRC1, PRSS53, PSEN1, PSMA1, PSMA2, PSMA3, PSMA5, PSMA6, PSMA7, PSMB1, PSMB2, PSMB3, PSMB4, PSMB5,
PSMB6, PSMB7, PSMC1, PSMC2, PSMC4, PSMC6, PSMD1, PSMD11, PSMD13, PSMD14, PSMD2, PSMD3, PSMD4, PSMD6, PSMD7, PSMD8, PTGES2, PTGR1, PTMA, PTPN23, PTPRA, PTPRM, PTTG1IP, PUS3, PVR,
PYGL, RAB11FIP1, RAB11FIP5, RAB20, RAB30, RAB3A, RAB3GAP1, RAB5A, RAB5IF, RAB7A, RABGGTB, RAI1, RANBP10, RANBP9, RAP2B, RAPGEF5, RASSF1, RASSF3, RBCK1, RBM15, RBM17, RBM22, RBM3, RBM33, RBM7,
RBMS2, RC3H1, RCAN1, RCOR1, RDH11, RELA, RELT, RETREG3, RFFL, RGPD6, RHBDD2, RHOA, RHOB, RHOF, RHOG, RHPN2, RIMKLA, RIN2, RIOK3, RMP64, RNASE1, RNASEH2A, RND3, RNF10, RNF111,
RNF113A, RNF114, RNF121, RNF122, RNF138, RNF145, RNF149, RNF169, RNF181, RNF183, RNF19A, RNF19B, RNF24, RNF39, RNF4, RNF7, RNMT, RORA, RPL10A, RPL14, RPL15, RPL17-C18orf32, RPL21, RPL22, RPL23,
RPL23A, RPL26, RPL27A, RPL30, RPL31, RPL32, RPL34, RPL35A, RPL36A, RPL36AL, RPL37, RPL38, RPL39, RPL4, RPL41, RPL5, RPL6, RPL9, RPLP0, RPN1, RPN2, RPS11, RPS12, RPS13, RPS15A,
RPS18, RPS20, RPS23, RPS24, RPS25, RPS27, RPS27A, RPS29, RPS3A, RPS4X, RPS6, RPS6KA1, RPS7, RPSA, RRAGD, RRM1, RSBN1L, RSL1D1, RSL24D1, RSRC2, RTCA, RTL8C, RTN4, RUBCN, S100A14,
S100G, S100P, SAMD8, SAP30BP, SARAF, SART3, SAV1, SCD, SCN1B, SCN5A, SDC4, SDCBP, SDE2, SEC13, SEC24A, SEC24D, SEL1L3, SELENOK, SELENOS, SEM1, SEMA4D, SENP5, SERPINB1, SERPINB6, SERPINB9,
SERPINE1, SERPINH1, SERTAD2, SETD5, SF1, SF3A2, SF3B4, SFTPA2, SFXN1, SH3BP5L, SH3GLB1, SH3RF1, SH3YL1, SIK3, SINHCAF, SLC10A7, SLC11A2, SLC15A1, SLC16A3, SLC19A3, SLC20A1, SLC20A2, SLC25A15, SLC25A21, SLC25A29,
SLC25A3, SLC25A38, SLC25A51, SLC26A6, SLC2A1, SLC2A14, SLC2A3, SLC2A5, SLC30A1, SLC35A2, SLC35E1, SLC36A1, SLC38A1, SLC3A2, SLC45A4, SLC4A1AP, SLC5A3, SLC6A8, SLC7A11, SLC7A7, SLMAP, SLU7, SMAD3, SMAP1, SMAP2,
SMG7, SMIM26, SMIM29, SNAI1, SND1, SNRNP200, SNRNP27, SNW1, SNX10, SNX11, SNX25, SNX9, SOCS3, SOD1, SORBS1, SORL1, SP6, SPAG4, SPAG9, SPATA13, SPATS2, SPATS2L, SPECC1, SPRED2, SPRING1,
SPRY4, SPTBN1, SPTLC1, SPTY2D1, SQSTM1, SRP68, SRPRA, SRPX, SRRM1, SRSF6, SRXN1, SS18L1, SSR2, ST13, STAM, STARD3NL, STAT3, STAU1, STBD1, STC2, STIP1, STK24, STK35, STK40, STON2,
STT3A, STYK1, SUCO, SUN1, SUPT6H, SUPV3L1, SYAP1, SYBU, SYF2, SYNJ2, SYVN1, TAC4, TACC2, TACSTD2, TAF13, TAF1D, TAF7, TAX1BP1, TBC1D20, TBCA, TBK1, TBX19, TCAF2, TCF20, TCP11L2,
TDP2, TEC, TENT4A, TES, TET1, TEX19, TFAP2C, TFE3, TFG, TFPI, TFRC, TGFB1, TGIF1, THBS1, THG1L, TICRR, TIMM10B, TIMP2, TINAGL1, TIPARP, TJP2, TKT, TLCD3A, TLK2, TM2D2,
TM4SF1, TMBIM1, TMBIM6, TMCC1, TMEM242, TMEM92, TMF1, TMSB10, TMSB4X, TNFAIP1, TNFAIP3, TNFAIP8, TNFRSF10A, TNFRSF10B, TNFRSF10D, TNFRSF1A, TNFRSF21, TNFSF9, TNIP1, TNKS, TNPO3, TNRC6A, TNS1, TOB1, TOMM20,
TOP1, TOR1AIP2, TOX4, TP53INP2, TPD52L2, TPI1, TPM3, TPM4, TPT1, TRAF3IP2, TRAF5, TRAF6, TRAK1, TRAPPC2, TRIB1, TRIB3, TRIM11, TRIM21, TRIM4, TRMT112, TRMU, TRNAU1AP, TSC22D2, TSKU, TSLIG2,
TSPAN14, TSPAN9, TSPYL2, TSR1, TTC1, TTC9C, TTF1, TUBA1A, TUBA1C, TUBA4A, TUBB3, TUFT1, TULP3, TULP4, TXNL1, TXNRD1, U2AF1, UBAP1, UBASH3B, UBC, UBE2I, UBE2O, UBE2R2, UBE2V1, UBE2Z,
UBE4B, UBFD1, UBL4A, UBQLN1, UBQLN2, UBR4, UBXN4, UCHL1, UFD1, UGDH, UGP2, UGT1A1, UGT1A6, UIMC1, ULBP2, UNC119, UNC5B, UNKL, USP14, USP28, USP3, USP36, USP4, UXS1, VAT1,
VCL, VCP, VDAC1, VDAC2, VDAC3, VEGFA, VEGFD, VEZT, VKORC1, VLDLR, VMP1, VSIG2, VTA1, WASF2, WBP11, WBP2, WDR45B, WDR54, WDR82, WEE1, WHAMM, WIPF2, WIPI1, WSB1, WSB2,
XPNPEP1, XPNPEP3, XRN1, YBX3, YEATS2, YKT6, YPEL2, YPEL5, YTHDF1, YWHAG, YY1, YY1AP1, ZBTB25, ZBTB43, ZBTB5, ZC3H11A, ZC3H12D, ZC3HAV1L, ZCCHC17, ZCCHC7, ZDHHC9, ZFAND2A, ZFAND3, ZFAND5, ZFP36,
ZFP36L1, ZFYVE1, ZFYVE21, ZMYND8, ZNF121, ZNF24, ZNF263, ZNF280A, ZNF317, ZNF326, ZNF384, ZNF394, ZNF395, ZNF410, ZNF436, ZNF460, ZNF473, ZNF516, ZNF547, ZNF562, ZNF57, ZNF581, ZNF592, ZNF621, ZNF778,
ZNF823, ZNHIT3, ZPR1, ZRSR2, ZSWIM6

Down-regulated or lower (1068):
AIMP1, LIG4, APELA, FAXDC2, SLC23A3, PRKDC, ICMT, CDK5RAP3, TTC28, NTPCR, FAM3B, ITGB5, RGL2, GPD1, NMNAT3, DMD, NSD1, SLC25A44, DHCR24, ZNF577, ZCCHC14, SLC1A3, MAN1C1, NRBP2, FGFR4,
TOMM40L, SCMH1, NKX1-2, FOXM1, CLDN19, MCF2L, GPLD1, CCDC170, SOWAHB, INTS3, HIBADH, ST3GAL1, PKP4, MAGED2, ETFRF1, SLC33A2, FAM169A, GJB1, SPIRE2, GLUL, PDE4DIP, PDHB, ANXA8L1, MTOR, OAT,
RABL2B, XYLB, PRKCA, DENND2D, ESRRG, IL1R1, GATD3, PHLDB1, TMEM184A, CLMP, C21orf58, NEK9, BIVM, ALG1, CENPB, SPTSSB, C1QTNF3, SGSM1, GSAP, TMEM150A, ADAMTSL5, CNNM3, MAPDA, NARS1, GDF7,
METAP1D, STS, ACOD1, MAGED1, TFDP1, OGDH, ZFP62, GAMT, COCH, DNASE1, ZNF780B, SPRYD3, COQ5, SDC1, SLC35H1, SCML4, SLC39A11, ZMIZ2, LMBR1, SUCLG1, RNF157, TBC1D7, ZNF611, PPA2, SNTB1,
CAPN3, BAX, PIGF, BUB1B-PAK6, CDC25B, USF3, AAAS, PURB, ZNF75A, UGT2B15, MSTO1, PLEKHG2, CYREN, ADGRG1, ANGPTL3, CFTR, HINT2, ASPG, COL26A1, CTNS, AMACR, BEND3, P2RY1, POMGNT1, CES2,
QTGAL, SLC25A20, AARS1, IQGAP2, CASK, RBP4, RNF26, EGFR, CHDH, IPO9, GNS, CYB5R5, ABCA3, SVIL, SULT1C4, F7, GRID1, SIPA1L1, THBS3, EMID1, EIF4G1, TTC31, DNAJC30, CDKN3, PDE6A,
LMO4, CNTLN, CDK4, ABCC6, MTHFR, ACSF2, ALDH3B1, ZNF510, FILIP1L, AP1G2, HADHB, ASL, TSC2, ZNF117, PNPO, LCMT2, ZDHHC16, OXLD1, PBRM1, RGN, ATP5MC1, ISOC1, SIRT3, TMX4, PECR,
VMA12, SLC23A1, SOWAHA, SLC38A3, PRDM11, PABPC1L, NAPEPLD, SP8, TAS2R1, XPO5, COQ9, COPS6, CTSC, MORC2, PSAPL1, DGAT2, SLC38A4, MTARC1, EHMT2, BCL9, FAM131B, PCYT2, CTSK, MPND, IFI30,
SH3PXD2B, PIGM, KAT2A, DARS2, ZNF239, GVQW3, OSBP2, FABP5, PLA2R1, TIGD5, PPP3CA, TK2, TEX261, C2orf68, GALNT12, ANXA13, FKTN, PIGO, PCCB, ADCY1, FERMT1, DPAGT1, NDUFC2, ERCC2, MECOM,
PEX7, PHF19, ATRIP, FANCF, SSTR1, ARMCX4, UCK1, ACCS, DISP2, MYH10, PKDCC, SLC25A13, POLR3B, SPATA20, PAPLN, SLC9B2, DPYSL3, CILK1, TCF7, CHKB, EPHX2, SLC22A23, JDP2, ARHGAP26, THRB,
PALS2, EPHB4, CDK14, A2M, LDHD, POGLUT1, MBD6, MRPS16, RBBP8NL, PRDM1, MAT2A, GLYCTK, MTERF2, DENND11, ITIH2, AMOT, ERBB3, SLC39A10, ACOT2, PACS2, GPC5, C1QTNF6, CDK2, BACE1, ACOT13,
INPPL1, ZMYND11, PBLD, ESPL1, MAN2B2, PEBP1, PGAP3, HOMEZ, ZDHHC14, SEPHS1, SLC29A4, HOXA3, NIPSNAP1, PDGFRB, PRRT1B, RNF43, APEH, USP51, STXBP5, ADGRA3, CABLES2, HPR, MTMR4, HMGB3, CREB3L4,
LCT, SPHK2, NANOS2, SOCS4, HIBCH, NEURL2, WEE2, ELOVL7, DHRS1, FBXO9, TSTD1, RTL10, DENND5B, CEBPA, COX11, PMF1-BGLAP, COMMD4, UBTF, FASTK, EPSTI1, KLHL12, ANAPC15, CPSF6, MPC1, SOAT2,
MCCC2, ORM2, PIGP, BCAS1, TCEA3, STK31, ZNF302, SLC12A9, IQCE, MID1IP1, ADI1, PCCA, DEFB1, TBCK, MARS1, TIPE1, UQCC5, TMEM150B, MYCN, MBLAC2, CELSR2, PPP1R7, MAP2K6, TMEM143, SUOX,
MALRD1, NFKB1, TSEN15, SORD, PAQR8, VIL1, FAM151A, MYL5, APOB, HEMK1, NHSL1, SCFD2, FOXA1, ATF7IP2, ANGEL1, OLR1, PPP1R10, RAPGEFL1, ACAD10, QDPR, OPLAH, PRUNE2, PBX2, TMEM164, RBM15B,
MMP11, TYSND1, LYRM9, CCDC142, GSTA4, REEP1, SYNE1, NR3C1, POLDIP2, SLC35C1, STEAP3, HMGB1, PODXL, PLAGL2, SIRPA, PCNX3, PSAT1, MYO5C, DLAT, NDST1, ADH6, ZNF786, SLC4A8, PTPN13, TMEM45B,
FGA, ARHGAP30, ALDH5A1, SIGMAR1, FCSK, GLCCI1, LDLRAP1, VILL, CRELD2, HGSNAT, SLC5A6, GBA1, PYGB, DIDO1, CTSV, FBXW2, CLCN7, PARD3B, DDC, SHANK2, ZDHHC24, SLX4, PHYH, PYCR1, IGDCC4,
MUSK, EIF2AK4, SEPHS2, VMAC, MST1R, HEMK2, POFUT1, ZNF226, PRKAR1B, NLRP4, SELENBP1, FUOM, RASSF4, EML6, SLC22A9, KIF20A, OAS3, PCED1A, ARL15, ARHGAP9, SH3GLB2, IFT27, LTBP1, DHTKD1, WASHC5,
VDR, VPS26B, TMEM132A, C1orf116, PXMP4, PEPD, SORBS2, P3H4, FUT2, SLCO4C1, SAMHD1, DOLK, PBX1, SLC43A1, TTR, LHPP, PHETA2, CSTF2T, TMCO6, APOBR, STIM2, NHERF4, GGCX, PAH, GABRA4,
GPD1L, SUSD4, RIN3, PLXNC1, CGREF1, SLC29A2, PANK1, SLC16A13, ADAT1, IDH1, ARAP3, MPC2, RASA4, NPEPL1, ZFP36L2, GNPAT, SCGN, CLSTN2, MYBBP1A, CUL9, TECPR2, CRYZ, POLR1A, ZNF221, NETO2,
CHST3, ZBTB4, BMP8B, MCCC1, CAPN5, SMARCB1, WWTR1, SMAD6, APPL2, PROM1, CRYBG1, METTL5, ANKRD31, TMEM138, MSH5, ANKRD29, ESRP2, TTPAL, SERPINA6, MLLT6, NCOA6, ACACA, DNMT3A, RNPEP, ATP2C2,
SMARCC2, IVD, FUT8, WDR88, SPOP, ENPP1, TMC4, DEPTOR, RNASEH2A, ZNF747, HPDL, SLC68A1, SPTBN2, RAB3D, SYT15B, MAVS, HYAL2, USP54, PFAS, MRM1, PTPRK, DUSP9, DNAH6, ZFP3, LGR5,
SULT2A1, ATRAID, TASOR, TM7SF2, HLF, LACTB2, C6orf120, H6PD, RNF128, AGFG2, DGAT1, CTSA, GOLIM4, RPS6KA3, ARHGAP28, XPNPEP2, TFF2, ANO9, KIF26B, COG4, ADNP, SLC25A15, HIPK2, C6orf47, VPS45,
SLC13A2, ARHGEF39, ZNF629, ABHD15, TBC1D5, ABCC10, NPPC, SLC46A1, IARS1, CYB561A3, REG4, APBB2, UCP2, SLC10A1, SFMBT1, LGALS3, CACNA1D, NIPSNAP2, GSTZ1, RUVBL1, MTG1, FMO5, PLPP6, MAN2C1, LRMDA,
SFXN3, SLC25A10, NKD1, IRS1, MTCL1, HIF3A, TUBGCP6, HPS6, RNASE2, COA3, TNXB, STARD13, LCN12, ACOT7, AIFM1, GPATCH4, ARID1A, DBNL, DHRS11, ACSS1, GRIK4, PTPRG, FAHD1, NDUFB1, CCT7,
SPTLC3, SIDT2, NPRL2, MRPL24, RORA, UROS, SIRT5, ANKS6, ZNF318, DLC1, ASNS, MTCL2, MYO1A, TMEM245, CFAP44, SPG11, QTRT1, CHST9, ARID5B, MBD4, PLPP1, FLOT2, SLC38A1, RALGAPA2, HSD3B1,
FAHD2B, ALDH1B1, PUDP, LBX2, PMEPA1, MOGAT3, GSTA2, SHMT2, TMEM163, ATP7B, SMOC2, CARMIL1, FGG, PLEKHB1, SYTL5, BDH2, DNAJC15, GALNT5, NR2F2, MTHFD1, C5, NDUFA8, TCFL5, SLC6A9, CAPN2,
ALS2CL, FYB2, BPHL, VARS1, RDH10, KITLG, ZNF594, ARHGEF38, SEMA3C, COL5A2, MOCS3, ADH7, PGBD4, SULT1B1, OLFML3, NAA40, REEP6, EIF4G3, PADI2, DNAAF2, MEGF8, NIPAL1, MISO1, LPCAT3, PHGDH,
TTLL11, IRAK4, GLYATL1, KCNK5, RFX5, FKBP1A, TIMMDC1, ATIC, ALG8, PRNP, HEPACAM2, NAGLU, ERLIN2, PIDD1, AMER1, SLFNL1, GTF2H3, MOCS1, FREM2, TMLHE, DNPH1, TMEM139, TMEM9B, DERPC, HSPE1,
PLEKHG4, RHOBTB2, MUC17, CRTC1, TBC1D16, KLHDC7A, SFXN2, ETFB, HMBS, SNX17, NUDT6, STAT6, CHST14, CALHM2, CSK, MED7, KANK2, CPT1B, RAB27A, TMPRSS2, BST2, PLEKHA5, RABL2A, G0S2, ITPR2,
TMEM42, MED29, DEPDC1B, PSME2, KBTBD7, HMGCS2, BTNL8, UPB1, COG2, STUM, ACBD4, ADH1C, SESN3, RECQL5, ZNF319, VAC14, ATP5MF-PTCD1, BABAM2, PRRG2, ITFG2, NEB, ADAM22, TCAF1, ANXA9, B3GALT9,
NUP188, RHBG, BBS2, SARM1, PRMT6, TMEM98, ALG11, VPS52, HPX, ERVMER34-1, ADARB1, SOX2, AMDHD2, MAML2, METTL1, LRRC75A, GALE, RFLNA, ADGRG6, ZNF70, ACADM, C17orf75, CPSF2, PM20D1, CHKA,
RNF207, GLMP, BMP7, ZNF846, ZFTA, HLCS, ZBED3, PTPN18, KCTD18, HENMT1, TNS3, KIF12, PPP6R2, HOGA1, ASTE1, STX10, AGMAT, CDC42EP3, ADGRG5, RBM45, CPM, ABCC3, HSPA1L, GNPDA1, ATP5MC3,
WDR81, TARBP1, PDE3B, COL2A1, KCNAB2, MYO7A, TSPYL4, SERINC5, ZNF253, C2orf72, AGPAT1, PDZRN3, H2AJ, CDHR3, INTS5, MINPP1, SMOX, TGM2, RHOBTB1, CROT, PXMP2, PAFAH2, SOX5, SERPINA4, THADA,
PPIL1, ST6GAL1, C1RL, GPAM, CNTNAP2, UGT2A3, LGSN, TMEM86B, PODXL2, OSBPL7, NABP1, AGK, GLDC, SH3BGRL, TM4SF20, HEXD, IL17RB, SELENON, KRCC1, TMEM185B, ATF6B, TMEM129, DCBLD2, DECR1, GATD1,
HGH1, SPATA31H1, ENOSF1, DMAP1, JMJD4, POLR1B, PGGHG, IYD, ZNF268, ABCC4, SPON1, TLN1, CATSPERB, ABHD2, DACT2, SLC37A4, ARPIN-AP3S2, GALNT6, TMTC4, FKBP5, TIMCC, PON2, SLC38A12, EML1, PCK2,
TMBIM4, SKIDA1, ORM1, NEK1, RCBTB1, MMAB, MYO1D, NADK2, SNF8, CTSO, AGL, ALDH7A1, RUSF1, LOC102724560, NBEAL2, SERPINA10, SNX19, LAMA1, SUGCT, ROGDI, ARFRP1, CELF3, TRIM67, CTBP1, ACADSB,
RAB29, CERK, AADAC, ATP6V1G2, BEX3, CPT2, PAPSS2, SOAT1, P2RY2, GALK1, ARHGEF17, GSTM4, ZNRF1, KAZALD1, SLC45A3, RAB37, NR1H3, CZIB, CATSPER2, EPN3, URB1, BCL2L11, GALT, ACP2, ZNF76,
MYRF, SIK2, CLN3, PCSK6, RSAD1, PSKH1, KCNE3, PSPH, TMEM80, SLC7A2, TM7SF3, KBTBD11, CAPN8, ZNF641, SLC44A3, SLC5A9, CIAO1, DMAC1, ZNF512B, B9D1, UXT, C12orf56, DCDC2, MTRES1, TCF7L2,
FOXRED2, KNG1, SUMF1, SMPD1, RTEL1, SRD5A3, MAT1A, DECR2, SLC35F6, EPHA1, PIK3R2, CTPS1, SEMA3A, TIGD6, SLC12A2, KLHL13, SLC14A2, LRRC14, TMEM126B, KLB, SALL2, GYG2, STAT1, KIAA0513, ANKRD36C,
DOCK1, LMX1B, ADAM23, MTSS1, STOML1, FAHD2A, TRAPPC6A, PMFBP1, ECHDC1, PLEKHA6, PIP4K2B, ACSL1, FGFR2, EHHADH, TRMT2A, ARV1, PPIC, TRAM2, GSTK1, SLC38A7, HMGA2, PEG10, USP27X, ABCA1, FRAS1,
TMEM106C, IGSF9, USP40, AARS2, NFS1, C1orf210, TBCD, ACACB, MIEN1, NYNRIN, DDX28, ATP10B, DSE, SCN8A, TMEM250, UGT2B4, TMEM127, SAYSD1, TMEM63A, SELENOP, CAMKV, CELSR1, LRRC56, FABP1, TKFC,
JPH2, PHYKPL, CYP4F3, UBE3B, SCRN2, COL4A5, LRIG1, EXOC7, PGAP6, MEGF9, RARRES1, NTN4, ZNF514, SLC19A1, RASL11B, NUDT5, CHMP6, RIOX1

Set: GSE158632 2 V 5 OXYQUINOLINE HUMAN
Study: GSE158632
